# Sfr Ko Germinal Center GSE147990 1

Organism: Mus musculus
Source: Enrichr library RNAseq Automatic GEO Signatures Mouse
Set type: genes differentially expressed between conditions of a GEO RNA-seq study

Up-regulated or higher (250):
Gm4631, Cers6, Igtp, Rgs2, Hmgn1, Hmgb3, Tgtp1, Fam72a, Rbpj, Havcr1, Luc7l3, Spn, Erdr1x, GM28048, Gpc1, Ankrd37, mt-Co3, Slc15a4, Spa17, Lnpk, Txndc5, mt-Nd4, Dynlt3, Dek, Zmym1,
Arl14ep, Gtf2a2, mt-Co2, Noxred1, Smad1, Mix23, Gm10335, Tfb2m, Tmem106b, mt-Nd1, Trim5, Hdac9, Ptger2, Pnrc1, Map7, Ccdc175, Zscan26, Ifi27, Cbx3, Hadh, Dnm3, Igkv4-90, Mbtps2, Camk4, Fbxw19,
Anp32e, Prss16, Gm42927, Cmpk1, Zfp976, 9330159F19Rik, Igkv3-4, AW549877, Zbp1, Gm21244, Cip2a, Atad1, Igkv4-55, Ca5b, Nebl, Rpsa-ps5, Ighg2c, Usp18, Phf6, Evl, Ifi27l2a, Serpinb9, Ly6a, Ska2, Ighv5-9,
Nanog, Srsf12, Loxl2, Gk5, Gng12, Fam117b, Hnrnpa3, Rc3h2, Cwc27, Ankrd12, Lrif1, Carf, Recql, Fam177a, mt-Atp6, Tpi1, Ptgfrn, Alkbh1, Srek1, Cryz, Tiam1, Wsb1, Ccdc50, Cggbp1, Cacng8,
Gm4924, Aqp7, Rab2b, Rabgef1, B2m, Fgfbp3, mt-Atp8, Zfp758, Psmb9, Cep57l1, Fam133b, Nap1l1, Ighv1-26, Neil1, Dgcr6, Irgm2, Lsm5, Gcsam, Micu2, Klf10, St8sia4, Zfp280c, Otud1, Ttc39b, Sat1,
Igkv3-2, Saraf, Smim14, Gimap4, Tigit, Jchain, Degs2, Mis18bp1, Fam3c, Ogt, Mtfr2, Sp140l1, Fuca2, Ythdf3, Fgd4, Erhrt-ps, Lrrc57, Tnfsf8, Tgfbr1, Fus, Trim59, Slc25a36, Cpne3, 1700067K01Rik, Polr2k,
Parp8, Slc38a9, Gsdme, Gm20547, Ms4a6b, Ppm1k, Mtrnr2l7, Rbm4b, Zc3h12c, mt-Cytb, Alcam, Gbp6, Gm45038, Anapc10, Gm8956, Amn1, Rbm25, Cysltr2, Zfp30, Klf6, Slco2a1, Rbm12b2, Rsrp1, Gm4332, Eaf2,
Gm8369, Nucks1, Ca13, Psma4, Commd3, Azin1, Vamp5, Mef2c, Cenpk, Clec2i, H2-Ea, Slc44a1, Nrp1, Gm44578, Ublcp1, Hnrnpa1, Cxcr4, Cks2, Plek, Pacsin1, Pclaf, Ahcyl1, Gtf2a1, mt-Nd4l, Igkv8-19,
mt-Nd6, Clk1, Tcf7, H2-T22, Ms4a4c, Hmgn2, GM20678, Cep15, Ewsr1, Tgfb3, Nabp1, Cenpl, Slc35e2, Celf2, Gm28661, Tec, Igkv13-85, Ctso, Clk4, Sh3bgrl2, Ap1s2, Phf11b, Hpf1, Cd72, G2e3,
HIST1H2AP, Steep1, Arl5a, Hmgb1, Gm10443, Mad2l1, mt-Nd2, Ncf1, Gm2606, Ppm1h, Hapstr1, Rexo2, Chic1, Hlcs, mt-Co1, Cxcr3, Nrgn, Phf11d, Fam76b, Ephx1, Cd38, Zfp991, Far2, Zfp329, Tpd52

Down-regulated or lower (250):
Abca3, Abi3, Ackr2, Adam9, Adgb, Aen, Ahsa1, Akap13, Akna, Aldh18a1, Anks1, Ano6, Anxa11, Arap1, Por, Arhgap21, Arhgap27, Arhgef11, Arid3a, Atosa, Atosb, Atp11a, AU040320, B3gnt8, Banp,
Baz2a, Bcar3, Bcl9l, Bcr, Bin2, Birc2, Cacna1i, Camta2, Capn11, Capn15, Cars1, Caskin2, Cbfa2t3, Cbx2, Cbx4, Cd244a, Cd40, Cd48, Cd83, Cd84, Cdk16, Cep170b, Chd7, Cherp, Chpf2,
Chst12, Ciita, Clip1, Cmtr1, Cnnm4, Cobl, Cog8, Col27a1, Crtc2, Csf2rb, Cxcr5, Cyth4, Dag1, Dennd3, Dhrs3, Dhx30, Diaph1, Dkk3, Dnaaf5, Dnaja1, Dusp6, Dvl1, Dync1h1, Egr1, Ehbp1l1,
Eloa, Entr1, Ethe1, Fads1, Fads2, Fam53c, Fam78a, Fbrs, Fes, Fgd2, Fhod1, Fkbp4, Fmnl1, Furin, Gba2, Gdpgp1, Gm12715, Gm15452, Gm21596, GM42742, Gmip, Gna12, Gprasp1, Gramd1a, Gtf3c1,
Hdlbp, Heg1, Herc2, Hps4, Hsph1, Ifi30, Ift140, Ighg3, Ighv1-75, Ighv2-2, Ighv9-1, Igkv12-40, Il1rapl2, Il4i1, Inf2, Inpp5e, Ipo13, Irf5, Itgb3, Josd1, Jund, Kat2a, Kif21b, Kmt2c, Kmt2d,
Lamc1, Lats2, Ldb1, Lgmn, Lpcat1, Lrrc32, Lrrc75a, Lurap1, Lxn, Ly6k, Ly9, Lynx1, Lyst, Map3k14, Mark4, Mast3, Mical3, Micall1, Mknk1, Mlec, Mllt1, Mllt6, Mov10, Mrip-ps, Myh9,
Myo18a, Myo1c, Nacc1, Nav2, Nbeal2, Ncor2, Nfkb2, Nherf1, Myc, Notch2, Nrep, Id3, Pde2a, Pear1, Pex16, Phf3, Piezo1, Pik3r4, Pip4k2b, Pkn1, Plcg1, Plec, Plekhg3, Plxnb2, Polrmt,
Ppan, Ppp1r37, Prag1, Prex1, Prr14, Psd4, Psen2, Ptpn23, Rab3gap2, Ralgds, Rap1gds1, Rasgrp2, Rassf2, Ret, Rhof, Ripor1, Rps6ka1, Rreb1, Rrp1b, S1pr3, Sbk1, Sema7a, Sfn, Sfxn5, Sh2b1,
Sh2b3, Sh3pxd2a, Slamf1, Slamf6, Slamf7, Dda1, Slc20a2, Slc37a2, Slc38a12, Slc39a7, Smarca2, Snx29, Snx8, Sptan1, St3gal1, St3gal2, Stat5b, Stip1, Stk40, Strn4, Sufu, Syk, Tcirg1, Tm9sf4, Tmem164,
Tmem214, Tnfrsf13c, Tnip1, Tpcn1, Trim25, Trip10, Trp53i11, Ttyh3, Txlna, Ubr2, Ulk2, Usp10, Usp21, Usp24, Wbp1l, Wdr59, Wnk1, Xylt1, Zc3h4, Zcchc2, Zdhhc8, Zfp968, Zfyve26, Zmiz1, Zxda

Study: GSE147990
